# CRCGN015_MCF10A.TP53.M_24H:C04

Organism: Homo sapiens
Source: Harmonizome dataset Carcinogenome Chemical Perturbation Carcinogenicity Signatures
Set type: small molecule perturbation
Association: gene-small molecule perturbation associations by differential expression of gene following small molecule perturbation
Measurement: gene expression by L1000 assay

tranilast 100.0 um perturbation at 24 h in MCF10A.TP53.M (Carcinogenome)

Increased expression (222):
PTGS2, ALDOC, ST6GALNAC2, CAPN1, POLD4, TNIP1, MUC1, RGS2, TRAK2, MLLT11, KDM5A, SCCPDH, WIF1, SERPINE1, SPAG7, AGR2, IKBKE, SQOR, ARHGEF2, SLC25A4, CEMIP2, GAA, CCDC92, GLRX, IL4R,
IL1B, PPIC, RAP1GAP, ECM1, PLA2G15, OXSR1, STXBP1, ST3GAL5, HBB, PPARG, STAMBP, PRAF2, SKIC2, S100A4, CTSL, E2F2, FDFT1, WWC3, CCL2, MVP, EPN2, TICAM1, GPR137B, SYNE2, NPC1,
MINDY1, SLC1A4, UBE2L6, DNAJB2, CDPF1, VEGFC, EPHA2, DUSP4, FHL2, COMP, GALE, GNB5, OMG, LRP10, ALOX15B, CNPY3, SLC44A1, INPP1, DYNC1LI2, EGR1, KRT24, COX7A1, MORC4, TMEM40, G0S2,
CXCR4, POMZP3, NOTCH1, STX4, ALDH2, NFKBIA, ATG2A, MAPK13, MICAL1, GFOD1, IRF7, PCK2, MAP6D1, GSTZ1, PLAU, TP53BP2, GRAMD2B, TNKS2, SERPINB7, DAPP1, LAGE3, PROCR, ITGA2, PLEKHG3, CUEDC1,
CLDN7, NT5E, SLC22A17, ZCCHC24, MMP24OS, ATOSB, STAP2, ACAA1, PTPN1, SLC2A6, KBTBD2, NBEAL2, RRAS, SLC29A2, TEX2, RNF122, SLC35A1, SIGLEC15, RGS18, TRIM22, NEIL1, TP53I3, RELB, EFS, CSRNP3,
DUSP6, RAB5B, TRANK1, TMEM184B, CSNK1E, GDI1, TSPAN15, IL33, TUBG2, SLC16A6, PTGDS, PPME1, CTSB, IRF9, ACADVL, GATA2, ZGPAT, C2CD3, RPS6KA5, SLC9A5, MITF, FRMD4B, PLAUR, MTMR11, ZDHHC3,
SRPK3, DNASE1L1, MICALL1, MACROD1, RSF1, GPX2, ENTPD3, WIPI1, HMGXB4, ADRB2, TIAM1, ZFYVE16, HSPB1, EDEM1, TMEM265, AKR7A3, TM7SF2, IER5, TMEM212, TRIM62, GGTLC1, IFI6, LLGL2, IL1A, TM7SF3,
ASL, ORAI3, HCFC1R1, ELMO3, ZC4H2, TUBB6, TMEM53, DUSP11, PRRG1, CHIC2, SYNPO2, ARHGAP29, WDTC1, PDZD2, TUT1, TERF2IP, MLPH, RHBDF2, HMGCR, LAMA5, HBEGF, PODNL1, EHD1, SAMD14, GBA1,
TBC1D2, MICU1, PMP22, CACNB3, PLS1, CYP4F12, ATP1B1, HYI, OSBPL2, SCAND1, HBA1, OASL, LTB, SYNGAP1, KIF3A, NUCB2, ADAMTSL3, DKK3, GSPT2, ADGRE5, DUSP5, PPP2R5B

Decreased expression (315):
ANKRD10, HOXA5, MCM3, KIF20A, CCNB2, PSRC1, NT5DC2, CIRBP, CDC25B, STMN1, TOR1A, CDK4, CD58, EIF5, OXA1L, RPA3, ATF5, HSPA8, HACD3, HSPA1A, GOLT1B, HADH, UBE3C, LBR, BIRC5,
APEX1, POLE2, DNAJB6, TOP2A, PCNA, SCARB1, TSC22D3, ZNF274, KIF14, CCNA2, MRPL3, RPS5, CHEK1, CENPA, MTHFD2, TRAPPC3, EML4, EBNA1BP2, UNC119B, CANX, NDC1, HMMR, HSPD1, LYPLA1, NCAPD2,
ZNF134, NOP16, TES, MCM10, CAPRIN1, PLK1, SLC5A6, CDCA8, ARFIP2, GRWD1, AGPS, DNTTIP2, ITGAE, BPNT2, TTC27, ECHDC1, HDAC2, SLC25A32, TMX1, SMNDC1, MBNL1, MAPKAP1, PGRMC1, CIAPIN1, INTS3,
PRUNE1, GABPA, GTF3C4, ILF2, TAF9B, EZH2, PSMG1, PSME1, ATAD2, PIMREG, CDK2AP1, KIF18A, TTC1, SPDL1, HNRNPF, HSD17B10, RLIM, MKKS, CD320, CDCA4, LIAS, SDHAF3, PCOLCE2, FKBP5, SNRPB,
SELENOF, RPRD1A, AP2M1, PARP1, PRMT5, TMEM267, NXT2, SRPRB, ACTR3B, DDX1, DLGAP5, OIP5, ZNF227, NPR2, VPS26C, RBMX, CDC20, PHB2, CBX3, ANXA2, ENY2, CCT4, SLC25A40, BORA, EIF3E,
NFIL3, SRSF2, DRC9, PPID, CASC3, ATF4, RBM14-RBM4, CEP63, STOML2, HOXA4, RPL8, DEK, NUDT21, PSMA5, TACC3, ZDHHC6, MEMO1, PPP6C, PALS2, ANAPC1, NPM1, CPSF6, MFN1, TRIM28, POLR1F,
NUS1, MSH2, IARS2, UCHL5, CENPN, UBE2K, PRC1, PSMA1, PSME3, SYBU, NDUFAB1, MCM9, TARBP1, PBK, MRPL15, DPH2, HMGB2, PROSER1, ABHD17B, PSMA4, CDC45, RNASE7, PSMB7, PARPBP, RARS1,
PSMA6, METTL4, CDC23, ADPRM, ANKRD49, CCT5, HSPBAP1, IPO5, UTP11, TRDMT1, HMGB1, RRS1, UBR5, SURF2, SKA1, CDC25C, TIPIN, ODAM, ASPM, AGAP1, MED27, SORBS3, SPAST, ATP6V1C1, THG1L,
DCLRE1A, CUL1, ATP5F1A, CLPX, ASH1L, RNF130, PGAM4, PRMT1, HNRNPAB, RMDN1, CYCS, EPRS1, ANKRD17, ERI3, CTDSP2, EAPP, PCSK1, ABCE1, ZMYM1, SLCO2B1, DCK, RIC8B, OXCT1, ASCC3, HSPA14,
SAP30L, PTBP1, SNX7, RPS6KC1, CDK6, YME1L1, TRA2B, NUP133, PYCR1, GDI2, ATP5PB, NSA2, CCT8, DHX29, EXOC5, GNPDA1, MAEA, PDSS1, NUP205, CBLL1, ZNF207, SNRPB2, ZFAND1, ETF1, GART,
MRPL42, RAN, KIF15, MAPKAPK5, TXNDC9, YARS1, INTS14, HNRNPA2B1, MLLT10, ENTR1, UIMC1, SNX10, CD164, PTGES3, CCNB1, NKAPD1, FBL, PPP2R3C, SNX17, DCAF17, NHP2, TXLNG, DDIT4, SRSF1, PABPC3,
ASF1A, TM9SF2, H2AZ1, NIP7, ING1, MRFAP1L1, KIF4A, FCER1A, MEAF6, TMCO1, SNX4, TMSB10, NCKAP1, ABHD10, RESF1, NAXD, DNAAF2, URM1, POT1, MED17, GUF1, MAD2L1, ATP5F1C, HNRNPM, NUSAP1,
TXNL1, CNBP, AK8, ZNF551, PAICS, RAD50, BEX3, NSMAF, GFUS, POLR3E, SEC11A, UNC50, CNOT1, SERBP1, LRPPRC
